Organism: Homo sapiens
Source: Harmonizome dataset LINCS L1000 CMAP Signatures of Differentially Expressed Genes for Small Molecules
Set type: small molecule perturbation
Association: gene-small molecule associations by differential expression of gene following small molecule perturbation
Measurement: gene expression by L1000 assay

Increased expression (219):
1060P11.3 ACSL3 ADGRE5 AGO2 AIM2 AKAP12 ALCAM ALDH1A3 ALOX5 ANK3 AQP3 AREG ARPP19 ASNS ASPH ASS1 ATF3 ATP1B1 ATP2B1 BACH1 BCL2A1 BHLHE40 BIRC3 BMP2 BTG1
BTG3 C3orf52 CAPN2 CARMIL1 CASK CBLB CCL2 CCL20 CD24 CD44 CD55 CD83 CDKN1A CEMIP CEMIP2 CHMP2B CHST11 CLC CLDND1 COTL1 CREM CSF2 CST6 CTSL CX3CL1
CXCL1 CXCL8 CYLD CYP1B1 DAXX DDIT4 DDR1 DNAJB9 DUSP2 DUSP4 DUSP5 DUSP6 EGFR EGR1 EGR2 EGR3 EMP3 EPHA2 EREG ERO1A F2RL1 F3 FBN2 FNDC3B FOSB
FOSL1 FOSL2 FOXO1 FOXO3 G0S2 GADD45A GEM GFPT2 GLIPR1 GPRC5A HBEGF HERPUD1 HLA-B HLA-C HMOX1 HSPA13 ICAM1 IER2 IER3 IER5 IFRD1 IGF2BP2 IL11 IL32 IL33R
IL4R IL6 INHBA INPP1 IRF1 ISG20 ITGAV JUN JUNB KCTD5 KDM6B KLF4 KLF5 KLF6 KLF9 KLK6 KRT23 KRT6B KRT7 KRT81 KYNU LAMB3 LAMC2 LDLR LIF
LITAF LRP10 MAFF MAP2K3 MCL1 MIR22HG MMP1 MYC MYO10 NAMPT NFIL3 NFKB1 NFKB2 NFKBIA NIBAN1 NPC1 NR4A2 NR4A3 NUP58 PDLIM4 PDLIM5 PDZK1IP1 PFKFB3 PHLDA1 PHLDA2
PI3 PLAT PLAU PLAUR PLK2 PMAIP1 PMEPA1 PPP1R15A PRNP PTHLH PTP4A1 PTPN12 PTX3 RBMS1 RELB RGS2 RHOF RIPK2 RND3 S100P SAT1 SDC4 SEL1L3 SEMA3A SERPINB2
SERPINB8 SERPINE2 SFN SIK1 SINHCAF SLC16A3 SLC25A37 SLC2A1 SLC2A6 SLC38A1 SLC7A11 SMAD3 SOD2 SOX9 SPHK1 SPRY4 SQOR STC1 STK17A TIMP3 TIPARP TMEM158 TMEM45A TNC TNFAIP2
TNFAIP3 TNFAIP6 TNFAIP8 TNFRSF11B TNFRSF12A TNFRSF21 TOMM34 TP53BP2 TRAF1 TRIB1 TXNRD1 UPP1 VEGFA VEGFC VIM WARS1 ZC3H12A ZFAND5 ZYX

Decreased expression (71):
- ABCD3 (ATP binding cassette subfamily D member 3)
- ADIRF (adipogenesis regulatory factor)
- APPBP2 (amyloid beta precursor protein binding protein 2)
- ASCL1 (achaete-scute family bHLH transcription factor 1)
- ASTN2 (astrotactin 2)
- ATF5 (activating transcription factor 5)
- ATP5MC2 (ATP synthase membrane subunit c locus 2)
- AURKA (aurora kinase A)
- B3GNT1
- BAMBI (BMP and activin membrane bound inhibitor)
- BCHE (butyrylcholinesterase)
- BRD8 (bromodomain containing 8)
- C14orf132 (chromosome 14 open reading frame 132)
- C1QA (complement C1q A chain)
- CCL19 (C-C motif chemokine ligand 19)
- CEBPA (CCAAT enhancer binding protein alpha)
- CPS1 (carbamoyl-phosphate synthase 1)
- CPT1A (carnitine palmitoyltransferase 1A)
- CSAD (cysteine sulfinic acid decarboxylase)
- DCPH1 (damage control phosphatase 1)
- DDB2 (damage specific DNA binding protein 2)
- DEPTOR (DEP domain containing MTOR interacting protein)
- DLGAP5 (DLG associated protein 5)
- EHD3 (EH domain containing 3)
- EIF2AK2 (eukaryotic translation initiation factor 2 alpha kinase 2)
- ERBB3 (erb-b2 receptor tyrosine kinase 3)
- ESPL1 (extra spindle pole bodies like 1, separase)
- ESR1 (estrogen receptor 1)
- EYA2 (EYA transcriptional coactivator and phosphatase 2)
- FCGBP (Fc gamma binding protein)
- GLUL (glutamate-ammonia ligase)
- HLF (HLF transcription factor, PAR bZIP family member)
- HMGN3 (high mobility group nucleosomal binding domain 3)
- HMMR (hyaluronan mediated motility receptor)
- HOXC6 (homeobox C6)
- IDH1 (isocitrate dehydrogenase (NADP(+)) 1)
- ITM2A (integral membrane protein 2A)
- KIF14 (kinesin family member 14)
- LEPR (leptin receptor)
- LGR5 (leucine rich repeat containing G protein-coupled receptor 5)
- LMO2 (LIM domain only 2)
- LPAR6 (lysophosphatidic acid receptor 6)
- LYZ (lysozyme)
- MECOM (MDS1 and EVI1 complex locus)
- MSH6 (mutS homolog 6)
- NME4 (NME/NM23 nucleoside diphosphate kinase 4)
- NUP107 (nucleoporin 107)
- OLFM1 (olfactomedin 1)
- PACSIN3 (protein kinase C and casein kinase substrate in neurons 3)
- PAN2 (poly(A) specific ribonuclease subunit PAN2)
- PCMTD2 (protein-L-isoaspartate (D-aspartate) O-methyltransferase domain containing 2)
- PEX11A (peroxisomal biogenesis factor 11 alpha)
- PIK3C2B (phosphatidylinositol-4-phosphate 3-kinase catalytic subunit type 2 beta)
- PPP1R3C (protein phosphatase 1 regulatory subunit 3C)
- PXDN (peroxidasin)
- RAD51C (RAD51 paralog C)
- RGS5 (regulator of G protein signaling 5)
- RMND1 (required for meiotic nuclear division 1 homolog)
- SELENOP (selenoprotein P)
- SESN1 (sestrin 1)
- SLC37A4 (solute carrier family 37 member 4)
- SLC4A4 (solute carrier family 4 member 4)
- SORL1 (sortilin related receptor 1)
- SPINK1 (serine peptidase inhibitor Kazal type 1)
- TCF4 (transcription factor 4)
- THYN1 (thymocyte nuclear protein 1)
- TMT1A (thiol methyltransferase 1A)
- TRIM22 (tripartite motif containing 22)
- TSC22D3 (TSC22 domain family member 3)
- TSPAN13 (tetraspanin 13)
- VWF (von Willebrand factor)

Gene list: BRD-A15079084_phorbol-12-myristate-13-acetate (PMA)_MCF7_6.0_h_10.0_um
